Organism: Mus musculus (genes given as human orthologs)
Source: ChEA3 benchmark signatures
Content: genes that go up after a single transcription factor is knocked out, knocked down or overexpressed (GEO study)

Genes (330):
MET, PLRG1, HOOK1, NPM1, SMPDL3A, RNLS, VBP1, MEMO1, ATM, DNTTIP2, GPRASP3, CDK5RAP1, ATG10, CSF2RB, PUS10, ANXA4, NCOA2, CXCL5, COPB1, IFT70B, GVINP1, PADI4, PRG2, BRIX1, RLF,
USP38, KLHL2, CENPH, LILRB4, PEX12, MTERF2, CXCL3, ARF4, CAPN2, SP3, MIR22HG, SHCBP1, OLFM4, RNF146, SLC36A4, HIBCH, EPC2, SERPINB2, CPA3, ANXA5, APLNR, DDX50, NEAT1, ITFG1, SEMA4F,
LUC7L2, HSP90B1, G3BP1, GBP7, TRMT10B, PPP4R3B, UBE2Q2, GPAT3, NCAPG, ZC3HAV1L, SLC20A1, AHRR, DMXL2, THAP2, ARHGAP11A, ADGRE1, CENPE, SLC30A5, NOP58, COG3, INO80C, IL1R2, APPL1, TIMM21, APOE,
POGLUT3, FBXL5, PLEK, MMAA, TARDBP, ACAP2, TUFT1, CLK1, ADSS2, IGSF6, STX18, RNASE4, ABR, DPY19L4, PCMTD2, MGAM, XRCC5, GAPDH, HYPK, TRAPPC8, HAUS1, GMPS, LY86, FILIP1L, IARS1,
TCF7L2, TUG1, CUL1, ZWILCH, SLC7A7, SMC6, ZC4H2, RB1CC1, ZC3H14, SIRAL1, GALK2, SLC28A2, LRRK2, MAOB, ANKRD37, ACBD5, ARHGEF3, CNEP1R1, RRAGA, IL33R, DNAAF4, ZRANB2, SMARCA2, DEPDC1, PROM1,
REV1, GUCY1B1, CTSE, HNMT, CLEC1B, MAP3K8, MTMR6, RNGTT, KNTC1, PSMD1, SLC38A6, SLC9B2, KRCC1, LGMN, NSMAF, PRPS1, HAT1, TJP1, CASP8, CCN2, DDX3Y, KATNA1, ETFA, PLA2G7, INTS6L,
UTP20, SPP1, SNX14, CHUK, CFAP97, UFSP2, HK2, AMD1, RARS1, MNDA, PIK3C3, PARPBP, TREML4, ESCO2, FNBP1L, PAXBP1, SEC16B, SERPINE2, RABGGTB, IK, HMGN3, SNX7, ABCG2, GEM, ACOT9,
PRIM1, LRP4, SMC4, GCC2, SWT1, EMC2, HMGB3, TIGD2, L2HGDH, FBXL4, RBM48, P2RY13, TIPIN, MAN2A1, ALG11, ATP1B3, ASNSD1, FRMD4A, SNORD47, INTS2, ERMP1, TBCE, CETN3, IFIT2, EMP1,
EFR3A, PDE5A, TTR, BZW1, RND3, SLC12A9, GOLGA4, KLHL23, MIX23, PNN, NIFK, SPPL2A, IBTK, MLF1, DRAM2, LRIF1, EMB, TPH1, ECHDC1, CSNK1G3, ALB, BBS1, DCAF13, IQCH, TBC1D19,
MAT2B, LGALSL, PARL, CLEC5A, ABCA2, LY75, CASP4, NINL, ZMYM2, MAD2L1, UBXN2A, AREL1, RAB33B, MICU2, SLC16A3, FAM199X, ABCC4, DCAF12L1, ADAM9, RNF145, ZMYM1, SMN1, CD9, ADRB2, FXR1,
NCKAP1, DMXL1, PUS7, SLC35D3, MSH6, ANKRD28, SAMD9L, ATP8B4, ZNHIT6, RPRM, ARMCX1, PSAP, NDUFS1, HOMER1, LSG1, NGLY1, TDP2, MMP8, MCTP1, IL17RA, RHAG, CLPX, TCP1, ANKFY1, PDIA6,
PLA2G4A, RAP1B, CDC7, NUP153, HNRNPM, SLC67A2, SERINC1, TSTD3P, SLC25A46, LTV1, TOPBP1, ERAP1, FAM221A, HECTD1, FAS, SLC40A1, LONRF1, CTH, LACTB, RANBP9, RBM38, SETD3, KLHL27, UFL1, DIPK1A,
ANKRD49, IREB2, HIGD1A, CLP1, TDRD7, APPL2, MANBA, IL5, PKM, BUB1, NLRC3, RBL2, ABCA13, SMG1, PHTF2, C1QC, ITGAM, MTBP, CWC22, ARRDC3, HSPA4L, SLC25A16, MCM8, PDSS1, ZUP1,
SLC18A2, NUF2, ASCC3, STX12, PRKCQ

Experiment: POU4F1 KO MOUSE GSE19997 CREEDSID GENE 2108 UP
